Organism: Homo sapiens
Source: Harmonizome dataset CMAP Signatures of Differentially Expressed Genes for Small Molecules
Set type: small molecule perturbation
Association: gene-small molecule associations by differential expression of gene following small molecule perturbation
Measurement: gene expression by microarray

Increased expression (97):
USP34 CLCA1 SPTLC2 ZSCAN12 MID1 GSPT1 AURKA MYL5 MMP16 CA5BP1 FHL1 RREB1 FOXN3 FLNC ALG12 ZCCHC24 FANCA CCDC71 LST1 FLJ42627 SPN NCOR2 TTC9 FLOT1 SYNJ2
SLC12A4 OAS3 PHKA2 ITPR1 HSPA1L CRISPLD2 ZC3H7B CDC42EP2 NRSN2 IPO8 ZNF117 UBE2J1 CAVIN1 CSF1 KLF6 EPHA1 INSIG1 FBXL7 SLC48A1 HMOX1 ATP10A ZNF571 NF2 TMC6 TUT1
NECTIN3 PRKAR1B MYT1 UBE3B AQP3 HNF4A IFIT1 RAB30 HGSNAT IRF1 MLLT10 TLE4 ZHX3 DUSP9 PCOTH RELB CAMK2G ADAP1 GGA1 EMID1 KCNS1 CDON FAM149B1 SLC16A3 ZNF350
IGHG1 PPIL2 APOE RECQL5 ADAP2 XDH CEP104 PCDHA9 CCDC25 RAP1GAP TBC1D17 ZNF609 IFT54 CREM ZIM2 ADCY6 ZBTB17 MVP SH2D4A PALM SLC4A4 FAM204A

Decreased expression (98):
ALKBH4, USB1, L2HGDH, MOSPD3, ANXA1, ZNF226, TCTA, TPCN1, ZXDC, JRKL, FBXL2, ZNF324, BCAS1, TEDC2, PLXNA3, CD82, FAN1, LSM14B, CEBPA, KDM7A, TUBG2, DMTN, FER, NES, CENPT,
MRPL52, DNAL4, IPO13, LRRC49, PTDSS2, KLF3, DNMT3A, ZNF280D, FGGY, TMEM120B, NT5DC3, MUL1, LRRC20, MBNL3, BEX4, ERCC4, CISH, KCTD15, C3orf52, CRELD1, LHX1, CDC37, H4C6, SCML2, IRF6,
CCDC186, GAN, MFAP2, ALAS1, B4GALT2, FKBP10, LY6D, MAP3K1, NRGN, DYSF, HLA-J, TUBA4A, STAG3L4, FOXC1, LPXN, TAB1, THRAP3, SLC68A1, UNC119, HPN, BRD9, LTBP2, THNSL1, MYO1F, PTPRE,
AMT, C1orf159, ASB7, ASPSCR1, CHST10, LZTR1, SOX12, PEX26, ADGRE5, METTL25B, TFRC, BCL9, H2BC4, CRYBG3, RAB3A, ZNF286A, IFT70A, TTC23, XAB2, TPST2, STRA6, KCNMB4, SAV1

Gene set: halofantrine-7469
